LJP005 HEPG2 24H-NVP-BEZ235-10
Homo sapiens, Enrichr library LINCS L1000 Chem Pert

Set type: genes differentially expressed after treatment with a drug or compound
Resource: https://clue.io/

Up-regulated or higher (85):
ABCC3 ACTN1 ADAMTS1 AKAP12 ARID5B BBX BDH1 BHLHE41 CAMK2N1 CCN2 CD55 CEACAM6 CHGB CLCN3 CSGALNACT1 CST1 CXCL5 CXCL8 DAB2 DEPP1 DHRS3 DUSP6 EGR1 ENO2 EPAS1
ERBB3 F5 FAXDC2 FGB FGG FN1 GAB2 GADD45A GAS1 GCNT3 GREM1 GSN GUSBP3 H2AC6 HMGA1 HSD17B11 IGBP1 IGFBP1 INPP1 IRS2 ITGA6 ITGAV ITGB5 KCTD12 KLF9
LCN2 LGALS8 LOC100272216 LRP10 LXN MAFF MTUS1 MVP MXI1 NOS3 NT5E PDLIM5 PIK3IP1 PLCB1 PLPP3 PRAME RARRES1 RB1CC1 RIOK3 S100P SERINC5 SLC38A2 SNHG32 SPOCK1 SQSTM1
STK39 TBC1D8 TFPI TGFBR2 TM4SF4 TMC5 TPP1 VAT1 XIST ZMIZ1

Down-regulated or lower (154):
ACAT2, ADI1, APP, ASF1B, ASPM, ATAD2, AURKA, AURKB, BARD1, BIRC5, BRCA1, BUB1, CA2, CCNA2, CCNB2, CCNF, CD24, CDC20, CDC25A, CDC6, CDC7, CDCA3, CDCA4, CDK1, CDKN3,
CENPA, CENPF, CENPU, CEP55, CETN2, CIT, CKS1B, CKS2, COL1A1, COL1A2, COL3A1, CPA3, CXCL10, CXCL14, CXCL9, CXCR4, DBF4, DBI, DCN, DDIT4, DLGAP5, DNMT3B, DSCC1, DTL, EBP,
EMP2, EREG, ESPL1, EZH2, FABP5, FANCG, FEN1, FOXM1, GGH, GINS1, GINS2, GTSE1, H2AX, HADH, HAT1, HILPDA, HMGB2, HMGB3, HMOX1, HSPA14, ID1, ID3, IFI44, IFIT1, IGKC,
IGL, IMPA2, JCHAIN, KIF11, KIF15, KIF18B, KIF20A, KIF23, KIF4A, KRT14, LBR, LMNB1, LPL, LUM, MAD2L1, MCAM, MCM10, MCM2, MCM3, MCM4, MCM6, MELK, MKI67, MSH2, MSMO1,
MYCBP, NCAPG, NDC80, NEK2, NPY1R, OIP5, PBK, PCLAF, PDZK1, PELI1, PLK1, PRC1, PTTG1, RACGAP1, RAD51, RAD51C, RFC3, RFC4, RFC5, RNASEH2A, RPA3, RRM1, RRM2, S100A10, S100A2,
S100A7, SHCBP1, SKP2, SLPI, SMC4, SNX10, SPAG5, SPC25, STMN1, SUV39H1, TACC3, TAGLN, TK1, TMEM14A, TMEM97, TMPO, TOP2A, TPX2, TRIP13, TRMT5, TTK, TUBB, TYMS, UBE2C, UBE2S,
UNG, VRK1, YKT6, ZWINT
